Set: CRCGN014_HEPG2_24H:H10
Species: Homo sapiens
Database: Harmonizome dataset Carcinogenome Chemical Perturbation Carcinogenicity Signatures
Description: UnTrt perturbation at 24 h in HEPG2 (Carcinogenome)
Set type: small molecule perturbation
Association: gene-small molecule perturbation associations by differential expression of gene following small molecule perturbation
Measurement: gene expression by L1000 assay

Increased expression (23):
- MAP7 (microtubule associated protein 7)
- NUDT9 (nudix hydrolase 9)
- C2CD2 (C2 calcium dependent domain containing 2)
- E2F2 (E2F transcription factor 2)
- MLLT11 (MLLT11 transcription factor 7 cofactor)
- FZD7 (frizzled class receptor 7)
- SMIM40 (small integral membrane protein 40)
- CDPF1 (cysteine rich DPF motif domain containing 1)
- CYCS (cytochrome c, somatic)
- JADE2 (jade family PHD finger 2)
- LPAR2 (lysophosphatidic acid receptor 2)
- PPIC (peptidylprolyl isomerase C)
- PRR15L (proline rich 15 like)
- GADD45GIP1 (GADD45G interacting protein 1)
- CNPY3 (canopy FGF signaling regulator 3)
- HAVCR1 (hepatitis A virus cellular receptor 1)
- PDZK1 (PDZ domain containing 1)
- CD40 (CD40 molecule)
- HRAS (HRas proto-oncogene, GTPase)
- BPHL (biphenyl hydrolase like)
- ACY1 (aminoacylase 1)
- PHF10 (PHD finger protein 10)
- ENO3 (enolase 3)

Decreased expression (28):
RFC2, HERPUD1, PCNA, CASP7, OXA1L, IARS2, LDHD, RHEB, MAPK13, FIS1, EGF, PKIG, RAMP1, RGS2, HSPA8, TXNDC9, MAGEA10, VDR, MACF1, ID2, SLFN12, ANKH, PCMTD2, NRIP1, LNPEP,
RNASEL, HLA-DMA, ADORA3
